RARG knockdown 96h A375
Homo sapiens, Enrichr library L1000 Kinase and GPCR Perturbations

Set type: genes differentially expressed after knockdown, knockout, mutation or overexpression of the named gene
Resource: https://clue.io/

Up-regulated or higher (300):
SAG, CRKL, PDHX, HIRA, OCA2, PHF7, MED17, CD84, ZPR1, BTBD7, POU2F2, MAU2, CLASP2, PKLR, HOXD12, ADAT1, HAUS7, AP5Z1, HACL2, AIP, SNRNP70, SATB1, AVPR1B, DRD1, HLA-DOA,
ELL, ADISSP, ACAD10, ZNF154, TRABD, ZFTRAF1, POLDIP2, SMNDC1, G6PC2, AVPR2, NUP58, ATG12, HR44, PRDM12, SMIM7, CTIF, GADD45GIP1, GRTP1, UNC45A, FASTKD2, BMP3, NFKBIB, RNASEH1, PTCH2, EIF3M,
SLC23A2, FGF21, INSL3, DDX42, TRAF4, HEXA, OR10J1, OR2H2, CLCA1, FOXD2, ATP5F1B, GDF2, PIGB, MAPK8IP3, SIX5, RBM28, WDR45, BRF1, RASGRP2, TTC22, BAIAP2, CDK13, KLHL24, COQ6, RARS1,
RRP9, EPHB3, ZNF292, GFRA4, TAF1D, NUP205, CDK16, PLXNA3, ATP11B, GHRHR, CDH4, INSR, CINP, SCNN1G, PMS2P3, NCR2, CAPN3, PLA2G2E, BAG1, S1PR5, EPHB1, SEMA5A, BICD2, C19orf73, PRKRIP1,
SEC63, FN3K, NEU3, TAS2R3, PSG7, CCDC92, AVEN, KIF26B, TRAF5, GRAMD2B, SH2D3C, THPO, RBL2, DNAJC4, NAP1L3, PRDM14, GPRIN2, RPS14, THBS3, AKAP13, EZH2, GPLD1, EIF3G, LAGE3, PLXNA1,
SSTR1, MIEF1, TTLL12, NME6, GSS, ADAM11, SARDH, ALLC, ADAMTS13, NEUROG3, CTSL, HTRA2, ARIH2, CLDN16, PRDM5, LRRC36, HES2, RBM4, FYCO1, WSCD1, GPR37L1, MAN2C1, ADTRP, DEF6, CLSPN,
SIGLEC9, PMS2P2, ASIC3, ACKR2, KEL, MRPL46, SNX17, AKT2, MRTFA, HOXC13, LZTS1, CPSF6, ATP6V1D, HEMK2, FAT1, NOP14-AS1, SH3GLB2, DICER1, MTRF1L, IL9R, ADORA1, ROPN1B, KRT85, MCPH1, NCF4,
RS1, P2RX2, DAG1, ADAM8, SIAH1, TAPT1, FAU, CFAP46, CYRIB, PACS2, CCT8, RLBP1, DUS2, ABCB11, CEP162, TAAR5, DPP3, CRHR2, RBMXL2, BCL2L10, C2CD2, TREX2, MTA1, SFSWAP, TM2D3,
OR7A5, ATP13A2, CACTIN, LRRFIP2, CROCCP3, GTF2A1, DNAI2, ERICH1, TRMT1L, RREB1, MFSD12, KLHL21, RPL28, ZMYM1, KHDRBS2, GNL3LP1, CCNK, SLC8B1, ZNF550, DHX38, SLC4A3, ADAMTS7, TKFC, ZNF787, SNCAIP,
KCNIP2, SRSF8, NISCH, DRD5, TCF20, UTP18, WWC1, UBTF, DUSP7, PRKCQ, ATP4A, PODNL1, MGC2752, RAD1, MICAL3, EHMT1, CCDC9, TEX10, RGP1, PNPLA2, ASPHD1, SCN8A, LTB4R, PTOV1, DCUN1D4,
NIPBL, FZD8, PITX3, ARR3, CCR3, WDR48, ATP8B3, SMG9, SLC35F5, ZBED4, NBR2, NPHP4, CNR2, SLC16A8, P2RY4, BAP1, RPS15, OBSCN, ELSPBP1, RRP12, RPS2P45, NRDE2, GFOD1, IP6K1, STAM2,
TEX28, HMBOX1, KLHL12, MAPK4, ZNF573, PDCD11, KLHL22, TLX2, TCEAL4, LPAR2, C22orf46P, MEX3C, ZNF589, TF, EIF2B4, TRIP11, KCNAB3, RANGAP1, PLCG1, ZNF212, RXYLT1, GPT, DGCR6L, HAP1, PKP2

Down-regulated or lower (300):
ABI1, ADAM10, ADCY10, ADGRB2, ADGRF1, AGPAT1, AGTR2, AIRE, ALOX15B, AMELY, ANAPC13, ANKHD1, ANKRD40, ANO10, AQP6, ARHGAP11A, ARHGEF12, ATP5IF1, ATXN10, AVL9, B4GALT3, BCS1L, BLMH, BLTP3B, BRCA2,
BTNL3, BUB1B, CA5BP1, CACNB1, CACNG4, CAMK2A, CAPN6, CAPZB, CBR1, CCDC82, CD209, CDC25A, CDC25C, CDC5L, CDH15, CDKN2C, CEACAM21, CEACAM3, CEBPA, CENPI, CHRD, CHRNA6, CHRNB4, CIAPIN1, CISD1,
CLIP1, CLSTN1, CNKSR1, COLGALT2, COTL1, COX8A, CPAP, CRB1, CSDE1, CSRNP3, CXCL2, CYCS, CYP7B1, DCLK2, DCLRE1B, DENND4A, DGCR5, DMTF1, DNAH2, DNAJB6, DNAJC16, DONSON, DRG1, DSCC1, DST,
ECE1, EEF1A1, EFCAB14, EIF4EBP2, EIF5A2, ELMO1, ELP5, ENDOU, ENG, FAM110B, FAM153A, FBXO5, FGF17, FGF7, FHL3, FLCN, FLOT2, FLT3LG, FRS2, FRS3, GATB, GDF15, GEMIN2, GET1, GFOD2,
GIP, GLB1, GLT8D1, GLUD1, GMEB1, GNAO1, GNG11, GOLGA2P5, GPR45, GRIA3, GRM7, GRWD1, GSR, H2AC4, H4C5, HABP4, HAUS4, HAVCR1, HBS1L, HEY1, HGC6.3, HRH3, HS2ST1, HSBP1, HTR6,
HUNK, IARS2, IFI30, INSRR, IPO8, IQSEC2, ITGAE, ITIH4, JADE1, KCNC2, KCNE5, KCTD9, KIAA0586, KIF1A, KIF21B, KIF2A, KIR3DS1, KPNA3, KRT38, KRTAP1-3, LGI2, LOC100499177, LOC730227, LTK, MAN1A2,
MAP6D1, MAPK1, MAPK13, MFAP3, MINPP1, MIOS, MORF4L2, MPZL1, MRM2, MRPL33, MRPS10, MTMR2, MTNR1B, NACA4P, NCR3, NDUFAF5, NELL1, NEUROD4, NFKB1, NME8, NOS1, NOVA1, NR0B1, NRBP1, NRXN1,
OLFML1, OR1F2P, PAK1IP1, PAK3, PAM, PAN2, PARM1, PARVB, PCDH1, PCDHA2, PCYT1B, PDE1C, PDHB, PFKFB4, PGM1, PHEX, PIGC, PIGQ, PIK3C3, PIK3R3, PITPNA, PKN1, PLA2G4A, PLAAT2, PLEKHB2,
PLEKHS1, PLK1, POLR1C, POLR2D, POU6F1, PPARGC1A, PPFIA2, PRKAA2, PRKACG, PRPH2, PSMA3, PTPN13, PTPRJ, RAB14, RAB1A, RAB27A, RAP1GAP2, RASAL2, RASL11B, RBL1, REG1CP, RHO, RIMS2, RINT1, RNF103,
RPA2, RPL13A, RPL17, RPL27, RPL9, RPN1, RPS15A, RPS26, RPS3A, RPSA, RRAGD, RSBN1, S100A6, SCCPDH, SCTR, SCYL2, SEC13, SELENOT, SEMA6B, SHOC2, SIGLEC8, SLC17A4, SLC30A5, SLC35F2, SLFN12,
SMIM2, SMU1, SNAP23, SNX13, SP2, SPAST, SPRR2C, SRGAP3, SSR1, STARD3, STAT2, STK25, SURF2, SUZ12, SYT2, TAF5, TAS2R1, TBX5, TES, TGFBR2, THAP10, TIMM9, TIMP2, TJP1, TLK1,
TMCO1, TMEM214, TMEM39B, TMEM50A, TMPRSS3, TOM1, TPGS2, TRAK2, TRH, TTLL7, TUBA1B, TUBG2, TYMS, UBE2L3, UBXN4, UCHL5, UQCR10, USP16, USP5, VCX2, ZBTB44, ZFHX3, ZFP30, ZFP37, ZNF671
